# LJP006 SKBR3 24H-QL-X-138-0.12

Organism: Homo sapiens
Source: Enrichr library LINCS L1000 Chem Pert
Set type: genes differentially expressed after treatment with a drug or compound
Resource: https://clue.io/

Up-regulated or higher (55):
GALNT6, SNHG32, SPARC, ANXA3, IFITM3, RTN2, FLRT2, GDF15, RPL36, TGM2, ADAM10, ADIRF, HSD17B11, RRAD, SCNN1A, IGFBP7, TRPM4, IFITM1, CEACAM6, LGALS1, WNT5A, S100A12, JUP, PCMTD2, ATP9A,
HLA-E, HCAR3, CITED2, GRN, EEF1A2, KRT19, SESN1, CD9, S100A11, IFITM2, H2BC5, TIMP1, H2AC6, TRIM22, HLA-DQA1, NOTCH1, CD55, CDK19, TNNT1, SERPINB1, LGALS3, TFPI, RBM47, MN1, RAC2,
BTG2, LTBP3, CES1, PAPSS2, GSN

Down-regulated or lower (38):
- ASNS (asparagine synthetase (glutamine-hydrolyzing))
- BAG2 (BAG cochaperone 2)
- CD24 (CD24 molecule)
- CDC25A (cell division cycle 25A)
- COL6A1 (collagen type VI alpha 1 chain)
- CSRP2 (cysteine and glycine rich protein 2)
- DHCR7 (7-dehydrocholesterol reductase)
- EFHD1 (EF-hand domain family member D1)
- FADS2 (fatty acid desaturase 2)
- FDFT1 (farnesyl-diphosphate farnesyltransferase 1)
- GINS2 (GINS complex subunit 2)
- GPC3 (glypican 3)
- GPM6B (glycoprotein M6B)
- GRIA2 (glutamate ionotropic receptor AMPA type subunit 2)
- HLA-DQA1 (major histocompatibility complex, class II, DQ alpha 1)
- IFIT1 (interferon induced protein with tetratricopeptide repeats 1)
- KRT17 (keratin 17)
- KRT6B (keratin 6B)
- MCM10 (minichromosome maintenance 10 replication initiation factor)
- MMP7 (matrix metallopeptidase 7)
- NTRK2 (neurotrophic receptor tyrosine kinase 2)
- PBX3 (PBX homeobox 3)
- PEG10 (paternally expressed 10)
- PLK1 (polo like kinase 1)
- PSAT1 (phosphoserine aminotransferase 1)
- RBBP8 (RB binding protein 8, endonuclease)
- RCAN1 (regulator of calcineurin 1)
- RCAN2 (regulator of calcineurin 2)
- RGS2 (regulator of G protein signaling 2)
- SATB1 (SATB homeobox 1)
- SCG5 (secretogranin V)
- SERPINA1 (serpin family A member 1)
- SLC29A1 (solute carrier family 29 member 1 (Augustine blood group))
- SPINK1 (serine peptidase inhibitor Kazal type 1)
- SPP1 (secreted phosphoprotein 1)
- SULF1 (sulfatase 1)
- TGFBR2 (transforming growth factor beta receptor 2)
- UBE2S (ubiquitin conjugating enzyme E2 S)
